# Carbidopa (monohydrate)_LOX-IMVI

Organism: Homo sapiens
Source: Harmonizome dataset Tahoe Therapeutics Tahoe 100M Perturbation Atlas
Set type: drug perturbation
Association: gene-drug perturbation associations by differential expression of gene following drug perturbation
Measurement: gene expression by RNA-seq

Carbidopa (monohydrate) perturbation in LOX-IMVI cell line (Tahoe Therapeutics)

Increased expression (100):
VIM GAPDH P4HA1 HSP90B1 ACTG1 GBE1 NDRG1 PABPC1 EFNA5 MMP12 WSB1 PTMA PLEKHA5 SLC2A3 FNDC3B RPS6 NF1 RPL23 CD109 TXNIP TMSB10 GPC6 LIMCH1 TANC2 RPS20
BIRC6 RPS19 RPL35A RPS25 RPL37A PHIP PTPRD BTG1 UGCG RPLP2 MT2A FTL PLOD2 CALM1 RPS27A RAB6A RPS3 LUC7L3 RPS23 RPLP1 TOP2A PKM MXI1 NLGN1 ZMYM2
WDR45B SIPA1L3 ACTR2 ABL1 MLLT3 ANO6 LIMS1 TRPS1 SETD5 TAF15 MYOF CENPF PTGES3 RPS13 PNRC1 NAP1L1 PTPRG SERPINE1 TAF1D RPL19 ATXN1 SBF2 VDAC1 ZNF638 RPL7A
RPL5 ZNF207 KDM2A FBXL20 STAT3 RPL36A CDK19 CDC27 ATXN2 RBPJ NGLY1 ERO1A KPNB1 ARID4B LDHA SNAPC3 UBE2K USP34 YWHAZ CCNI NBEAL1 MINDY2 STC1 RPS17 RPLP0

Decreased expression (100):
NPM1, EXT1, ABL2, ASPH, ADAMTS6, JMJD1C, RTN4, NAMPT, CXCL8, FRMD6, NABP1, KYNU, WDR43, SRGAP1, HMGA2, NEDD4L, NTM, CALD1, HSP90AB1, HNRNPU, BIRC2, CDK6, YES1, ITGB1, DSCAM,
PPP1R15A, SMURF2, AKAP12, RPS2, GLS2, RPL4, EEF1A1, DYNC1H1, KIAA1217, MCTP1, EPB41L2, HDAC9, ANK3, RABGEF1, HNRNPK, PUM2, EIF3E, CD163L1, ANTXR2, RASA2, ACTR3, CUL3, DDX5, RPL6, BLZF1,
HIVEP2, EIF4G2, ADAM19, DOCK4, CORO1C, CD44, MDM2, EGR1, TEX10, ENKUR, PRRC2B, QKI, CRY1, NFKBIZ, TXNRD1, PSMD14, PRKG1, TNNC1, TPM3, WDFY2, ZNF804A, YBX1, ZEB1, SYNCRIP, CDK17,
PLS3, MARCHF4, H1-4, TRA2B, HNRNPA2B1, BCLAF1, MYO10, XRN2, MACF1, PALM2AKAP2, TRIO, RAB7A, CCNL1, MAPKAP1, IL6ST, EPC2, MSN, FN1, SAMD3, NAV3, YBX3, KPNA4, CDC42BPA, MCL1, ESM1
